Amyotrophic Lateral Sclerosis Markers In Human Cervical Cord GSE26927
Homo sapiens, Enrichr library HDSigDB Human 2021

Study: GSE26927
Set type: gene signatures collected for Huntington's disease research
Resource: https://www.hdinhd.org/

Genes (541):
ABAT ABCA8 ABCG1 ABHD12 ACOT9 ACOX3 ACTN1 ACY3 ADAM28 ADAM9 ADAMTS9 ADAMTSL3 ADCY3 ADGRE2 ADGRE5 ADGRG1 ADPGK AHCYL2 AHDC1 AHSP AIRE AJAP1 ALDH1A2 ALG11 ALG9
ALOX15B ANGPTL6 ANKRD46 ANXA11 APBA2 APOC1 APOC4 AQP1 AQP9 ARFGAP1 ARHGAP24 ARPIN ATP1A2 ATPAF1 ATPSCKMT B3GALNT2 BATF3 BBS10 BCCIP BCL6 BDP1 BMF BNIP3 BRD4 BRD7
BRK1 BRPF3 C5AR1 CA1 CA2 CA5B CACNG6 CALCOCO1 CAPN5 CASP4 CASP5 CAST CASZ1 CCDC121 CCDC32 CCDC9B CCL2 CCN3 CCND2 CCT4 CCT5 CD2 CD209 CD226 CD247
CD300LF CD3G CD48 CD72 CD93 CDC50B CDCP1 CDIP1 CDK2 CDKN1A CDRT4 CENPS CENPS-CORT CH25H CHIT1 CHRD CIPC CISH CLDN10 CLDN9 CLDND2 CLEC11A CNTFR COG4 COL20A1
COL4A1 COL4A2 COL9A1 COMT COX11 COX20 CPQ CPSF4 CRACDL CREB3L2 CRIPT CRTAC1 CSF3R CSNK1D CSTF2T CTDSPL CTSL CTSV CXCL1 CXCL16 CXCL2 CXCL3 CYP26B1 CYP2J2 CYP2U1
CYP39A1 DAD1 DCLRE1A DCSTAMP DDX17 DDX5 DEFA5 DENND2B DENND2D DHX58 DIAPH1 DIXDC1 DMRT2 DNAJC5B DSEL DUT DYNLL1 DYNLRB1 ECH1 EDEM1 EDNRA EFTUD2 EID1 EIF2A EIF4A1
EMILIN3 ENPEP EPG5 EPOR ERBB3 ERGIC1 ETNPPL ETV6 EXT2 FAM180A FAM20C FAM50B FBP1 FBXL20 FCER1G FCGR2A FCGR2B FCGR2C FES FHL3 FLOT2 FMC1 FMC1-LUC7L2 FNDC3B FPR1
FPR2 FPR3 FSTL1 FUCA1 FXYD1 FZD9 GAB1 GABARAPL2 GAS1 GATAD1 GATM GBP1 GBP2 GBP3 GJB2 GLIPR2 GNE GNL2 GPCPD1 GPM6B GPNMB GPR137B GPR142 GSN GSR
H2BC5 H4C1 H4C11 H4C12 H4C13 H4C14 H4C15 H4C16 H4C2 H4C3 H4C4 H4C5 H4C6 H4C8 H4C9 HBB HBD HCAR1 HEATR3 HELZ2 HES5 HEXB HEXIM2 HIBCH HIF1A
HIKESHI HOXB2 HOXD4 HR HSD17B6 HSPA1B IFI30 IFNAR2 IFNGR2 IGF2BP2 IGFBP4 IL15 IL17RB IL18RAP IL20RA IL2RB IL6R IP6K2 IPO5 ISOC1 ITGA3 ITK ITPRIP IVNS1ABP JPH2
KBTBD3 KCNK12 KCTD20 KIAA1755 KLHL3 KLHL6 KMT5B LACC1 LCP2 LDLRAD4 LHPP LILRA1 LILRA2 LILRA3 LILRA4 LILRA6 LILRB1 LILRB2 LILRB5 LIN7C LMO3 LPAR1 LRCH2 LRP4 LRRN1
LTB4R LY6G5C LY9 LYRM2 MAFB MAGT1 MALT1 MAP3K7CL MAPDA MED15 MEF2A MERTK METTL4 MFF MGAT4A MGP MIDN MLYCD MORC4 MPP1 MRAS MRPL18 MRPL27 MRPL39 MRPL48
MSR1 MTARC1 MX1 MX2 MXI1 MYBPC1 MYBPH MYO1G NABP1 NACA NAPEPLD NCAM2 NCF2 NDUFA6 NDUFB3 NEK3 NEK6 NFIC NKD2 NLGN3 NOD1 NR1H2 NR2C2 NSMAF NUFIP2
NWD1 OLIG2 OLR1 OSCAR OXNAD1 P3H1 PAG1 PAIP2 PARVG PCBD1 PCDH20 PCDH9 PCMTD2 PDE3B PDGFRA PDPN PDZD2 PDZRN4 PGRMC2 PHACTR2 PHF6 PHPT1 PHYHIPL PI15 PIGF
PIGL PIH1D1 PIN4 PKD2L1 PLA2G7 PLAU PLAUR PLD5 PLEKHO2 PLIN1 PLK3 PLPP3 PMEPA1 PMM2 PNKD PNMT POLR2L POLR3B PON2 POP5 POU3F2 PPA1 PPARG PPIG PPM1D
PPP1R3C PPP4R3A PRDM1 PRDX2 PRSS23 PRXL2C PSMA2 PSMB8 PSME3IP1 PTBP3 PTGDR PTPN1 PTPRC PTPRK RAB20 RAB9A RAD23A RAD51C RALGAPB RALGPS2 RBM15B RBM4B RBPJ RERGL RFTN2
RFX4 RGCC RIDA RILPL2 RND2 RNF149 RPL28 RPP25L RPRD1A RPS21 RSBN1L RTL6 RUNX3 RWDD3 S100A3 SALL3 SAMD4A SAP130 SCARA3 SCP2 SEC31A SERPINA3 SERPINB1 SERPINB8 SERTAD4
SF1 SGCB SGCE SH2D2A SHC1 SHC4 SHMT1 SHROOM2 SLC11A1 SLC17A9 SLC1A2 SLC1A5 SLC25A48 SLC27A5 SLC31A1 SLC37A2 SLC39A1 SLC46A3 SLC47A1 SLC47A2 SLC4A7 SLC6A1 SLC8B1 SLCO1A2 SNX15
SOWAHA SOX21 SP2 SPATA13 SPCS3 SPPL2A SPTY2D1 SREBF1 ST3GAL1 ST8SIA4 STAT5A STEEP1 STIMATE STMN1 STX11 SUSD1 SUSD6 SWAP70 SYTL3 TAOK1 TARS2 TASOR TBC1D20 TBC1D8 TBCK
TCAIM TFDP1 TFDP3 TGFBI THAP2 THRA THYN1 TIMM21 TIMP1 TKTL1 TLR2 TM6SF1 TM7SF2 TMEM100 TMEM121 TMEM156 TMEM248 TMOD3 TNFAIP2 TNFRSF1A TNFRSF1B TNFSF13B TPD52 TPM4 TRAF5
TRIM13 TRIM38 TSC1 TUBB3 TYMP UBB UBE2L3 UBE2L5 UGCG UGGT1 UQCR10 UQCR11 USE1 VASN VASP VGF VIPAS39 VIPR2 VKORC1L1 VMA12 VPS72 WARS1 WASF3 WASHC5 WDCP
WDFY3 WDR35 WNK1 WRN YBX3 YPEL1 YTHDC1 YTHDF1 ZC3H14 ZFP3 ZNF112 ZNF124 ZNF136 ZNF32 ZNF670 ZYX
